Gene set: Carboplatin-14 mg/kg in Saline-Rat-Bone marrow-5d
Species: Rattus norvegicus
Database: Enrichr library DrugMatrix
Set type: genes differentially expressed in rat or human cells and tissues after a compound
Resource: https://ntp.niehs.nih.gov/drugmatrix/

Up-regulated or higher (244):
Abtb1, Acaa2, Aif1, Akt1, Alas2, Ankrd13c, Anxa1, Ap1s2, Arf4, Arhgap45, Arl2bp, Arl8b, Arrb2, Atp2b1, Atp5f1a, Atp5f1c, Atp5mc3, Atp6ap2, Atp6v1a, B3GNT1, Babam2, Bcap31, Bnip3l, Bpgm, Bri3,
Bst1, C17h6orf62-ps1, C1qa, C1qb, C1qbp, C1qc, Ca2, Calm2, Ccl6, Ccni, Cd37, Cd44, Cd48, Cd53, Cd63, Cd74, Cdc25b, Cdc42, Cdc50a, Cdca4, Ceacam1, Cebpd, Cfl1, Cggbp1, Chmp5,
Chst12, Churc1, Clec4a3, Clta, Cltc, Cnot10, Copb2, Cox5a, Coxfa4l3, Cpne3, Cr1l, Cstb, Ctsf, Ctss, Dennd5a, Dgat2, Diaph1, Dnajc9, Dnpep, Dock8, Dstn, Dusp7, Dync1i2, Emb, Ethe1,
Fam117a, Fbxl5, Fbxo9, Fcnb, Fech, Flna, Fxyd2, Gabarap, Gbe1, Gclm, Gdi2, Glod5, Glul, Gmfg, Gpsm3, Gripap1, H2ax, Haus4, Hck, HIAT1, Hmgb2, Hnrnpk, Hnrnpm, Hopx, Hp,
Hsbp1, Hspe1, Id2, Ifngr1, Il16, Irf7, Itgb2, Itpa, Kdelr2, Lcp1, Ldha, Ldhal1, Lgals3, Lilrb4, LOC100910973, LOC120101643, LOC120102456, LOC498277, Lrg1, Lsm5, Lyl1, Lypla2, Lyz2, Macroh2a1, Mdh2,
Mgst1, Mier1, Mknk1, Mkrn1, Mmp2, Mmp9, Msl1, Msl2, Mta2, Myadm, Myh9, Ndufa5, Nfe2, Nkg7, Nme2, Notch2, Npy, Oas1k, Orai1, Pacc1, Pcbp1, Pgam1, Pgk1, Plbd1, Pon2,
Popdc2, Ppp1cb, Prr13, Psenen, Psma5, Psma6, Psme2, Ptpn6, Rab11a, Rab24, Rab27a, Rab29, Rab5if, Rack1, Ranbp9, Rassf5, Rbm39, Rilpl2, Rnasek, Rnaset2, Rnf10, Rnf130, Rpl10, Rpl23, Rpl6,
Rps19, Rps20, Rps6, Rps8, Rpsa, Rsad2, RT1-Da, RT1-DMb, Runx1, S100a4, Sdcbp, Sdf4, Sec11a, Selenbp1, Selenof, Selenow, Septin1, Sh3bgrl3, Skap2, Slc40a1, Smap2, Snrpb, Snrpel1, Snx2, Snx3,
Snx5, Son, Spcs3, Spop, Sqor, Srgn, Ssr2, Stard7, Stk10, Stk38, Stmn1, Stt3b, Sypl1, Tacr1, Tagln2, Tmcc2, Tmed2, Tmed9, Tmem50a, Tnfsf13, Tomm22, Tpt1, Trappc13, Tsc22d4, Tuba1b,
Txn1, Tyrobp, Uba2, Ube2b, Ube2j2, Ubl3, Uhrf2, Unc93b1, Uqcrh, Vdac2, Vdac3, Vsir, Wbp2, Wdr1, Xpo7, Ybx3, Zfand6, Zfp36l2, Zfp638

Down-regulated or lower (356):
Aanat, Abcb10, Abcb6, Abhd14b, Abtb2, Acyp1, Adam10, Adora1, Adprs, Adra1b, Adra1d, Adra2b, Akap4, Akr1a1, Alad, Alpk3, Ampd2, Anapc15, Anapc2, Ankfy1, Apoa2, Araf, ARD1, Arf5, Arhgap8,
Arid2, Arl4a, Asic3, Asns, Tat, Atg101, Atp1a3, Atp6v1c1, Atp7b, Baat, Bach1, Banf1, Bap1, Bloc1s2, Brd2, Bsg, Btf3, Btg2, Bzw2, Cabin1, Cabp7, Capn15, Capn9, Ccne1, Ccr5,
Cd320, Cdkn3, Chd3, Chrna1, Chst10, Cish, Clybl, Cmtm7, Cndp1, Coa5, Cops9, Cotl1, Cpeb4, Creg1, Crmp1, Cxcl12, Cxhxorf38, Cyb561a3, Cyb5a, Cyp1a1, Cyp1b1, Cyp2c22, Daam1, Dapk1, Dazap1,
Ddx1, Ddx39a, Deaf1, Dek, Dhrs1, Dkc1, Dohh, Dpf1, Dus1l, Dusp14, Dusp2, Dut, Ebf1, Echdc2, Eef1b2, Efnb3, Eif2s1, Eif3g, Eif4g2, Emc6, Erp29, Exoc3l4, Exosc2, Ezh1, Faap24,
Fam120a, Fam89b, Fem1b, Fermt3, Folr1, Foxa3, Foxm1, Fth1, Gar1, Gata1, Gatad2b, Gda, Gfra3, Ghdc, Gldc, Glp2r, Gorasp1, Gpha2, Gphn, Gpx3, Grik5, Grm7, Gss, Gsta2, Gtpbp2,
Guk1, Gypc, Gzma, H2az2, Haao, Hal, Hemgn, Hipk1, Hk1, Hmga2, Hpn, Hrk, Hspa8, Ibsp, Id3, Igfbp5, Inpp5f, Iqgap3, Isca2, Isyna1, Jkamp, Jun, Kansl3, Katnbl1, Kcna2,
Kcnj5, Kcnn4, Kctd4, Kel, Khk, Kifc1, Kmt2b, Lamp1, Laptm5, Lcn2, Leng9, Lgals3bp, Lig1, Limd2, LOC286991, LOC366772, LOC682398, LOC685548, Lpcat1, Lrba, Lsm8, Ltb4r, Ly6g6c, Mag, Manbal,
Map2k5, Map4k3, Mbd3, Mcpt1, Mecp2, Mgat1, Mgat3, Micu2, Minpp1, Mmgt2, Mob2, Mov10, Mrps11, Mrps5, Muc17, Musk, Mxd3, Mybl2, Nap1l4, Naxe, Ncoa3, Ndufb8, Neu2, Nipsnap1, Nlgn2,
Nptxr, Nr0b1, Nrbp1, Nxt1, Odc1, Or1e35b, Or7a38e, Orm1, Otud3, P2rx2, P2rx7, Pabir1, Padi3, Papss1, Pbx2, Pcmtd2, Pcna, Pcsk7, Pcyt1a, Pecr, Pfkl, Pgap6, Pip5k1c, Pkd2, Pklr,
Plac8, Pld2, Plekhf1, Pnck, Polr2c, Polr2i, Pom121, Ppa1, Ppm1f, Ppp1ca, Ppp1cc, Ppp4r3a, Prelid1, Prf1, Prg2, Prkag1, Prph, Prpsap2, Psmb3, Psmc4, Psmd13, Psmd3, Psme4, Ptgds, Pth2r,
Ptp4a3, Ptprn2, Pts, Puf60, Qki, Rab2b, Rab43, Rabl6, Rai14, Rapsn, Rdh5, Rexo2, Rgr, Rhoc, Rit2, Rmnd5a, Rpl10a, Rpl12, Rpl21, Rpl29, Rpl39, Rps11, Rps15, Rps17, Rps3a,
Rrp7a, S100b, Sae1, Samm50, Sap18, Sar1b, Sars1, Sctr, Sdf2l1, Sdhb, Septin5, Serpina3m, Serpini2, Sert1, Setd1a, Shmt2, Sik1, Slc14a1, Slc14a2, Slc16a1, Slc25a33, Slc4a1, Slc6a11, Slc6a18, Slc6a8,
Slc7a7, Slk, Slpi, Smad5, Smco4, Smcp, Smim26, Sms, Sparc, Spc24, Spon2, Src, Srd5a3, Srrm2, Srsf3, Srsf5, Stx1b, Suox, Supt16h, Syk, Tbca, Tfrc, Thpol1, Tmem14c, Tmem158,
Tmem41a, Tmem86a, Tmpo, Tnf, Tnfsf12, Tnpo3, Tp53, Tpcn1, Tpsb2, Trak2, Trim28, Trir, Trnt1, Ttc19, Tubb4b, Ubl4a, Ubqln1, Ubqln4, Ucp2, Usp21, Usp7, Vamp2, Vipr1, Vom2r40, Vps29,
Vps51, Ypel3, Ypel4, Ywhag, Zfp787, Zranb3
